Set: BRD-K01121114_AT-MLPCN CSC-006_THP1_6.0_h_10.0_um
Species: Homo sapiens
Database: Harmonizome dataset LINCS L1000 CMAP Signatures of Differentially Expressed Genes for Small Molecules
Set type: small molecule perturbation
Association: gene-small molecule associations by differential expression of gene following small molecule perturbation
Measurement: gene expression by L1000 assay

Increased expression (80):
1060P11.3, ADAM10, AMIGO2, AREG, ARL4A, ASNS, ASS1, ATF3, ATP2B1, C6orf62, CARS1, CEBPG, CSTA, CTH, DDIT3, DDIT4, DSP, DUSP5, EIF5, EREG, EZR, FBN2, FOXO3, FYN, GADD45A,
GARS1, GDF15, GSE1, GULP1, HERPUD1, HEY1, HLA-DQA1, HSPA13, IARS1, IFRD1, INHBE, JMJD1C, KLF4, KRT18, LGALS3, MARS1, MCL1, MTMR11, NFIL3, PAPSS2, PCK2, PHIP, PHLDA1, PHLDA2, PSAT1,
RAB31, RELB, RGS13, SARS1, SCGB2A2, SEC14L1, SENP6, SHMT2, SLC25A4, SLC38A1, SLC3A2, SLC7A11, SLC7A5, STC2, SULF1, SULT1C2, TFRC, TMEM176A, TMEM176B, TRIB3, TSC22D3, TUFT1, UPP1, VEGFA, VLDLR,
WARS1, XBP1, XPOT, ZCCHC8, ZNF451

Decreased expression (35):
ANGPT1, AQP3, ATP5F1E, CDK2AP1, CERK, CORO1B, COX7B, CRELD2, CRK, CTSB, DNAJA1, EIF2S3, F13A1, GGH, GLIPR1, GNAS, HSPA8, HSPH1, INSIG1, JPT2, KLK11, LSS, MBOAT7, NPC2, PLTP,
POLE2, PRKCA, RPN2, RUNX1, SKP2, SLC26A2, SORD, TIMP3, TMEM158, TMEM97
